Organism: Homo sapiens
Source: Harmonizome dataset LINCS L1000 CMAP Signatures of Differentially Expressed Genes for Small Molecules
Set type: small molecule perturbation
Association: gene-small molecule associations by differential expression of gene following small molecule perturbation
Measurement: gene expression by L1000 assay

Increased expression (71):
- 1060P11.3
- AK5 (adenylate kinase 5)
- AKR1C3 (aldo-keto reductase family 1 member C3)
- ANXA1 (annexin A1)
- ANXA2P2 (annexin A2 pseudogene 2)
- ARHGAP29 (Rho GTPase activating protein 29)
- AZGP1 (alpha-2-glycoprotein 1, zinc-binding)
- CCL20 (C-C motif chemokine ligand 20)
- CCNG2 (cyclin G2)
- CDH1 (cadherin 1)
- CDH3 (cadherin 3)
- CEMIP (cell migration inducing hyaluronidase 1)
- CHAC1 (ChaC glutathione specific gamma-glutamylcyclotransferase 1)
- CRABP2 (cellular retinoic acid binding protein 2)
- CSRP1 (cysteine and glycine rich protein 1)
- CXADR (CXADR cell adhesion molecule)
- CXCL8 (C-X-C motif chemokine ligand 8)
- CYB5A (cytochrome b5 type A)
- CYTL1 (cytokine like 1)
- DKK3 (dickkopf Wnt signaling pathway inhibitor 3)
- EMP1 (epithelial membrane protein 1)
- EREG (epiregulin)
- FABP4 (fatty acid binding protein 4)
- FKBP1B (FKBP prolyl isomerase 1B)
- GAS7 (growth arrest specific 7)
- GDF15 (growth differentiation factor 15)
- GPRC5A (G protein-coupled receptor class C group 5 member A)
- GRB7 (growth factor receptor bound protein 7)
- H1-0 (H1.0 linker histone)
- HEBP1 (heme binding protein 1)
- IER3 (immediate early response 3)
- IFI6 (interferon alpha inducible protein 6)
- IFITM2 (interferon induced transmembrane protein 2)
- IL17RB (interleukin 17 receptor B)
- IL1B (interleukin 1 beta)
- IMPDH2 (inosine monophosphate dehydrogenase 2)
- KRT18 (keratin 18)
- KRT7 (keratin 7)
- LGALS1 (galectin 1)
- LGALS4 (galectin 4)
- LIF (LIF interleukin 6 family cytokine)
- LIMCH1 (LIM and calponin homology domains 1)
- MBNL2 (muscleblind like splicing regulator 2)
- MTSS1 (MTSS I-BAR domain containing 1)
- NEAT1 (nuclear paraspeckle assembly transcript 1)
- NEFL (neurofilament light chain)
- PALLD (palladin, cytoskeletal associated protein)
- PAPSS1 (3'-phosphoadenosine 5'-phosphosulfate synthase 1)
- PLAU (plasminogen activator, urokinase)
- PRKACB (protein kinase cAMP-activated catalytic subunit beta)
- PRR7 (proline rich 7, synaptic)
- PRSS3 (serine protease 3)
- RGCC (regulator of cell cycle)
- RHOB (ras homolog family member B)
- S100A4 (S100 calcium binding protein A4)
- SCGB1D2 (secretoglobin family 1D member 2)
- SDC4 (syndecan 4)
- SEMA3C (semaphorin 3C)
- SMAD3 (SMAD family member 3)
- SOX9 (SRY-box transcription factor 9)
- SPINK1 (serine peptidase inhibitor Kazal type 1)
- SRI (sorcin)
- TBL1XR1 (TBL1X/Y related 1)
- THBS2 (thrombospondin 2)
- TM4SF1 (transmembrane 4 L six family member 1)
- TMEM230 (transmembrane protein 230)
- TMEM45A (transmembrane protein 45A)
- TP53I3 (tumor protein p53 inducible protein 3)
- TUBA4A (tubulin alpha 4a)
- TUBB2A (tubulin beta 2A class IIa)
- VTCN1 (V-set domain containing T cell activation inhibitor 1)

Decreased expression (30):
CNPY3, NIBAN1, SPON1, CD8A, NXN, IL6ST, CCL5, GAL, PLK1, NSDHL, CETN2, TBL1X, DDX21, SFRP1, ZEB1, MRPS2, IDO1, CDKN1B, AKAP8, CXCL13, CCDC86, WDTC1, TBC1D9B, MEIS2, PITX1,
NELL2, PLTP, NR2F2, CXCL9, ARID4B

Set: BRD-K37043259_-666_A375_6.0_h_10.0_um
